# CRCGN014_HEPG2_24H:A18

Organism: Homo sapiens
Source: Harmonizome dataset Carcinogenome Chemical Perturbation Carcinogenicity Signatures
Set type: small molecule perturbation
Association: gene-small molecule perturbation associations by differential expression of gene following small molecule perturbation
Measurement: gene expression by L1000 assay

ciprofibrate 21.38 um perturbation at 24 h in HEPG2 (Carcinogenome)

Increased expression (69):
E2F2 BZW2 CHMP6 CHN1 GPER1 RPP38 ABCC5 MLLT11 P4HTM GSTZ1 PPARG CBR3 MOK NUDT9 CXCL2 BLMH DCUN1D4 KCNK1 HLA-DRA GFRA3 GATA3 JADE2 OR10C1 MICALL1 IKZF1
STIMATE ANO1 CTRL IGF1R RXYLT1 HPR PHKA1 FZD7 CDPF1 DENND2D IKBKE CSH2 CFHR3 AMT PCDHB11 FOXJ3 CT55 ELOVL6 PCDHA2 SLC17A9 RBMS3 PRDM8 NT5DC3 RNF123 CDX4
TTC21B TXNL4B GALR2 PRR36 DCHS2 ZC3H3 GPR173 WNT1 DCPH1 USP19 PUM1 FGF16 C8A F9 GPBP1L1 TRAPPC8 AQP5 BMP8B ZNF516

Decreased expression (46):
- KDM3A (lysine demethylase 3A)
- LDHD (lactate dehydrogenase D)
- CHMP4B (charged multivesicular body protein 4B)
- ADI1 (acireductone dioxygenase 1)
- PCNA (proliferating cell nuclear antigen)
- PKIG (cAMP-dependent protein kinase inhibitor gamma)
- TLCD3A (TLC domain containing 3A)
- TM9SF3 (transmembrane 9 superfamily member 3)
- YME1L1 (YME1 like 1 ATPase)
- DSG2 (desmoglein 2)
- GOLT1B (golgi transport 1B)
- GTPBP8 (GTP binding protein 8)
- HSD17B11 (hydroxysteroid 17-beta dehydrogenase 11)
- PPP2R3C (protein phosphatase 2 regulatory subunit B''gamma)
- RALA (RAS like proto-oncogene A)
- TRIB3 (tribbles pseudokinase 3)
- CNDP2 (carnosine dipeptidase 2)
- SLC7A5 (solute carrier family 7 member 5)
- CCNB2 (cyclin B2)
- DNAJA3 (DnaJ heat shock protein family (Hsp40) member A3)
- IARS2 (isoleucyl-tRNA synthetase 2, mitochondrial)
- CCDC86 (coiled-coil domain containing 86)
- DNM1L (dynamin 1L)
- SLC5A6 (solute carrier family 5 member 6)
- FBXO7 (F-box protein 7)
- C2CD5 (C2 calcium dependent domain containing 5)
- HACD3 (3-hydroxyacyl-CoA dehydratase 3)
- MRPS2 (mitochondrial ribosomal protein S2)
- ITGB1BP1 (integrin subunit beta 1 binding protein 1)
- RFC2 (replication factor C subunit 2)
- NGRN (neugrin, neurite outgrowth associated)
- CTSD (cathepsin D)
- NT5DC2 (5'-nucleotidase domain containing 2)
- VAT1 (vesicle amine transport 1)
- DHRS7 (dehydrogenase/reductase 7)
- CCNB1 (cyclin B1)
- GPKOW (G-patch domain and KOW motifs)
- TWF2 (twinfilin actin binding protein 2)
- AGAP1 (ArfGAP with GTPase domain, ankyrin repeat and PH domain 1)
- TLR4 (toll like receptor 4)
- NRIP1 (nuclear receptor interacting protein 1)
- RECQL (RecQ like helicase)
- CXADR (CXADR cell adhesion molecule)
- CLDN4 (claudin 4)
- PTPRK (protein tyrosine phosphatase receptor type K)
- CAB39L (calcium binding protein 39 like)
